Gene set: BRD-K01868942_3-(piperidin-1-yl)propyl-4-amino-5-chloro-2methoxybenzoate . Hydrochloride_HT115_6.0_h_160.0_um
Species: Homo sapiens
Database: Harmonizome dataset LINCS L1000 CMAP Signatures of Differentially Expressed Genes for Small Molecules
Set type: small molecule perturbation
Association: gene-small molecule associations by differential expression of gene following small molecule perturbation
Measurement: gene expression by L1000 assay

Increased expression (75):
1060P11.3 ARNT2 BMP2 BTG1 C6orf62 CA2 CAV1 CCL2 CCND2 CD24 CD9 CEP15 CHN1 CPE CRABP2 CSNK2A2 DHRS2 DSC2 EEF1A2 EMP1 FHL1 FN1 GPNMB GRB7 GREM1
GSDMB HOPX HSPA6 HTRA1 ID1 ID3 IL13RA1 KCNJ16 KLF11 LOXL2 MAN1A1 MGP MICALL1 MT1M MT1X MYBPC1 NEBL NR4A2 NT5E NUP85 PACSIN3 PBX1 PBX3 PEG10 POSTN
PPOX RFC5 RGCC ROBO1 RRM2 RTN2 S100A7 S100A8 SHC1 SLC2A10 SLC38A1 SLCO4A1 SPARC SULF1 TBX3 TESK1 TF TFPI2 TRIB3 TRIL TXNIP WIPI1 XIST ZMIZ1 ZNF331

Decreased expression (54):
EPS8, SORL1, ALDH3A1, MVP, PUF60, CXCL14, VCAM1, RBP1, LAPTM4B, H2BC5, FGF9, PTGDS, CSRP1, CTSZ, WFDC2, EI24, GALNT1, VGLL4, CP, C1S, H2BC12, DKK1, MTERF3, RPS4Y1, UCHL1,
SLC46A3, CRIP1, NUP98, KDM5D, ME1, PTDSS1, PTX3, TM4SF1, MPPED2, CEACAM5, ALDH1A1, BAD, EIF1AY, PIR, CD59, HDGFL3, PLBD1, ITGA6, DDX3Y, SLC7A11, KCNH2, PFN2, MALL, IGHM, FOLR1,
AQP3, H2BC12L, PAPOLA, MARCKS
